Gene list: Bap1 Ko Primary Melanocytes GSE120414 1
Species: Mus musculus
Database: Enrichr library RNAseq Automatic GEO Signatures Mouse
Study: GSE120414
Set type: genes differentially expressed between conditions of a GEO RNA-seq study

Up-regulated or higher (250):
5031439G07Rik, Abat, Acaca, Acox1, Adcy2, Adcy7, Aebp1, Aff3, Agl, Ahcyl2, Ak3, Ak5, Aldh1a1, Aldh3b1, Ankrd28, Ap3m2, Apod, Apoe, Appl2, Arhgap31, Arhgef12, Art3, B4galt5, BC106179, Bnc2,
Btd, C2, C4b, Ca6, Ccdc13, Ccnd3, Cdc14a, Cdk15, Cdk2, Cds2, Cerk, Cers4, Cfap100, Chd3, Chil3, Chsy3, Cited1, Clic4, Clmn, Col15a1, Cpeb1, Ctdsp1, Ctdsp2, Ctdspl, Ctnnal1,
Cyb5a, Cyfip2, Dcaf6, Dclk2, Dct, Dennd5a, Dennd5b, Dhrs3, Dip2c, Dkk3, Dmxl2, Dnaaf9, Dstyk, Ehbp1, Emp3, Eno2, Eogt, Epas1, Epb41l2, Eps8, Fads1, Fam53b, Fech, Flot1, Fmn1,
Frmd4a, Frzb, Fstl4, Gas2l3, Gdf11, Glul, Gpnmb, Gpr146, Gpr158, Gpx3, Grb10, Grik3, Gsta1, Gstm1, Gtf2h1, Gtf2i, Hexa, Hpse, Hvcn1, Id2, Idh2, Ifit3, Ighm, Igsf11, Insc,
Insig1, Itga9, Itpkb, Kank2, Kcna1, Kcna2, Kcnj13, Kit, Klf15, Klf9, L1cam, Lbh, Lgi4, Limch1, Lix1l, Lonp2, Lrch3, Lrrc75b, Lyz2, Lzts3, Mapt, Matn2, Mcoln3, Mgll, Mical3,
Mlana, Mlph, Mocos, Mpdz, Mpzl1, Mt1, Mt2, Mthfd1l, Mtmr2, Myadm, Mylip, Myo10, Myo5a, Myo7a, Nacc2, Ndrg1, Nek6, Cnp, Nr4a3, Nrbp2, Nrcam, Nrp2, Oat, Oca2, Olfml1,
Optn, Osbpl1a, Pacs2, Paqr6, Pax3, Pik3r3, Pink1, Pip5k1b, Pkp4, Plekhg1, Plekhm2, Pltp, Plxnc1, Pmel, Ppfibp2, Prex2, Prkca, Prkce, Prkcq, Psen2, Ptgds, Ptprj, Pygl, Rab27a, Rab38,
Rab5b, Rab6b, Rap2a, Rapgef2, Rapgef4, Rbpms, Reck, Rgl1, Rassf4, Rpa1, S100b, Sbf2, Scd1, Scly, Scn8a, Scpep1, Sema3b, Sema4g, Sema6d, Serpina3n, Sh3pxd2a, Sirpa, Slc1a5, Slc24a5, Slc37a2,
Slc39a14, Slc45a2, Slc6a17, Slc7a5, Slc7a8, Snca, Snx1, Acat2, Sorbs3, Sord, Sort1, Sox10, Sox6, St3gal6, St6gal1, Stat2, Stox2, Syngr1, Syt4, Sytl2, Tacc1, Tbc1d2b, Tbc1d4, Tbx2, Tecpr1,
Tef, Tenm4, Tex2, Tfap2b, Tgfbr3, Tm7sf3, Tmem164, Tmem268, Tmf1, Tmod1, Tns2, Trpv2, Tspan10, Tspan4, Txndc16, Tyr, Tyrp1, Uap1l1, Usp32, Vps13d, Xylt1, Zeb2, Zfp536, Zhx2, Zmynd8

Down-regulated or lower (250):
Myof Wnt9a Gsto1 Lad1 Slc25a48 F3 Arhgef5 Ptpn13 Morc4 Inhbb Acp3 Ptgfrn Dusp1 Krt17 Skap2 Phldb2 Msln Ly6e Ptprk S100a14 Wnt7b Sh2d5 Lsr Hoxb9 Sdc4
Cxcl1 Slc20a1 Plin2 Kcnk1 Rab11fip5 Proser2 Flnc Ppl Col17a1 Pdgfb Anxa2 Perp Tiam1 Fam3c Dsg2 S100a6 Ecm1 Myo1d Smox Mmp9 Cdcp1 P4ha2 Cldn6 Tmsb4x Btg2
Efnb2 Sprr2a2 Egfr Celsr1 Inhba Ripk4 Moxd1 Ano1 Mical2 Fst Ildr1 Slpi Cdh1 Vcan Tnfaip3 Fblim1 Col7a1 Lamb3 Ctsh Dsp RP24-560O24.2 Nectin4 Aplp1 Krt14 Igfbp3
Col8a1 Tgfb3 Fstl1 Sema3f Adam8 AIM1 Dsg3 Sfn Chmp4c Ier5 Gdpd5 Fermt1 Lamb1 Lama3 Flnb Ablim1 Tnfrsf12a Aplp2 Arl4c Arg1 Unc13b S100a16 Serinc2 Tes Pard6b
Nupr1 Hspb1 Sema4f Patj Htra1 Krt5 Atg9b Tgfa Cald1 Lif Nedd9 Il4ra Hbegf Cdh3 Dusp5 Smad3 Stbd1 Trim29 Rgs12 Jag1 Aldh1a3 Sdc1 Trim16 Dynap Cldn3
Sh3d19 Ccdc9b Cp Pkp3 Axl Cgn Dpysl3 Cxcl16 Pdpn Gpr50 F2r Dock9 Clu Runx1 Plau Adgrl2 St8sia2 Lamc2 Cgnl1 Osbpl3 Fhl2 Cldn4 Gprc5a Shroom3 Mal
Tgif1 Igfbp7 Ccn2 Emp1 Spns2 Sorbs2 Arrdc4 Plet1 Pak1 Nt5e Lama5 Epcam Ppp1r12b Tacstd2 Thbs1 Rab11fip1 Slco2a1 Palld Sh3bgrl2 Ccn1 Itgb5 Lrig1 Sorl1 Adam12 Wwc1
Lcn2 Ece1 Dusp7 Ptk7 Csf1 Ets2 Col18a1 Arhgef3 Col4a5 Plaur Sorcs2 Edn1 Col12a1 Cldn7 Plekhh1 Pappa Tns4 Spint2 Itga3 Tnfrsf23 Palmd Spp1 Ddit4 Mex3a Plekhg3
Mast4 Crispld2 F11r Pard6g Errfi1 Prkcd Krt7 Rnd3 Plk2 Svil Pkp1 Ctla2a Epha2 Ier3 Gjb3 Nucb2 Fn1 Icam1 Ergic1 Nectin2 Krt6a Krt18 Ccnd1 Akap12 Epha1
Anxa1 Spint1 Postn Prss22 Sgk1 Tnfrsf10b Tm4sf1 Krt8 Nhsl1 Fbln2 Lypd3 Actn1 Itgb6 Dmkn Ly6a Myo5b Anxa3 St14 Serpine1 Eps8l2 Evpl 2900026A02Rik Tnc Ptges Cdkn2b
